Gene set: PRKDC knockdown 96h A375
Species: Homo sapiens
Database: Enrichr library L1000 Kinase and GPCR Perturbations
Set type: genes differentially expressed after knockdown, knockout, mutation or overexpression of the named gene
Resource: https://clue.io/

Up-regulated or higher (300):
CEP162, ZNF787, PIWIL1, NMUR1, CBARP, DLGAP4, LDHAL6B, SPAG11A, BLCAP, SNW1, NDUFB7, TONSL, ZBTB33, KANK1, SLC9A3, NAGLU, PEX16, LAPTM4A, FZD9, LOC145678, ABCC9, RAB40AL, CACNA1I, MAU2, ABCD1,
SIRT5, OR7E24, EMX1, USP22, POU4F3, PRDM8, TXLNG, ARSD, CLDN14, OR10C1, USP2, DMRT1, DCAF13, NFYA, SMPD1, SQSTM1, BAG5, ENTREP2, GRID2, LINC01963, MTR, TOP3A, SMG7-AS1, LILRA5, RPS24,
GPS2, PHLPP2, AP5Z1, WDR25, GPC1, LOC57399, PSMD4, GOLGA8G, GUCY2D, MYH13, MBD1, CCAR2, SLC5A12, HCN2, TAOK2, LOC100131532, MAGEB4, AVPR2, SGCD, USP34, TECTA, PCDHGA11, MAPK4, TEX13A, ADRA1A,
TMEM208, FOXB1, DCAKD, H2AC15, HPS5, PWAR5, RNLS, HOXD12, SOX4, RGP1, VHL, HNF1A, CR1, YIPF3, POU3F4, GUCY2F, H2BC15, GPR37L1, P3H3, CLTC, FGF8, PDX1, RBBP9, TREH, CFAP44,
RPS6, CFAP46, LILRP2, SNTG2, PTGS2, KRT3, ACOXL, EXTL1, AFF3, C5AR2, LRPAP1, NTN3, LBX1, UBQLN3, MECP2, LRRC1, CHST3, MAPK8IP3, ITPR2, ARSB, MAN2B1, BET1L, MYO7B, OPA3, KIF25-AS1,
KCNH1, SLCO5A1, MGAT3, SYT5, FAM215A, AFDN, UBXN1, MSI1, SPHK2, JAK3, LOC646934, GOSR2, BMP3, NKX2-8, HS3ST3B1, IRS4, CCDC144A, TTLL5, RAE1, AKIRIN2-AS1, BTN2A2, CRACDL, ADAM3A, PKDREJ, AKAP4,
OTUD7B, BFSP2, GALR2, MLX, SSTR1, ADAMTSL2, SLC34A1, FNDC11, SIGLEC1, TNFSF11, RING1, ITSN2, FOXD3, IDUA, GSG1, SPI1, CYP2W1, RAB11FIP3, GRK4, DDRGK1, FOXL1, CDH20, GPR135, TCP11, CCND3,
ETFB, CSNK1G1, SLC9A2, PLOD3, ZC2HC1C, SOX1, COX4I1, CLCN7, PTPN1, PSMC4, ATP2B3, SULT1A2, ADSS2, MAGEL2, DHX34, F2RL3, LOC257152, RPS27A, ELOA2, PTH1R, ZSWIM8, SLC26A1, NKX3-2, ZNF224, IGF2-AS,
IRGQ, TNP2, FLJ13224, HTR7, TLX2, STMN3, DHX16, PPP1R2C, ABTB2, TBX1, PSORS1C1, EFNA2, AGAP2, ZNF576, NFKB2, OR7E19P, RNFT1, MCF2, P2RX3, PDZD7, AVPR1A, CNTN1, OPRL1, GUCA1B, ANKRD7,
DYRK1B, CTSL, PROZ, SSTR5, NEU2, PPP4R4, SLC35A2, MC1R, FAM66D, IZUMO4, LZTS1, ACTL7B, TRIM48, SIGLEC8, GARNL3, ZBTB7C, MBNL3, CNNM2, CTAGE11P, VPS26C, DDX4, MSH4, MAT1A, GOLGB1, POU3F3,
PRM1, CADM4, USO1, KDM6B, ZPR1P1, TRMT44, POFUT2, PRM2, SCN11A, ABCA7, TUBG2, COL8A1, FAM182B, CCDC40, MRPS12, HAGH, SLC6A7, CHRNA4, SMARCA2, HES2, RBMXL2, ASIP, CTSD, LINC03124, CABP2,
ADAM30, ATP6V0B, LARGE1, KCNQ3, CYP4A22, LOC100093698, PRDM9, EPHA3, KIAA0753, CNTNAP3B, NR2E3, GPR68, INO80B, DGCR6L, TSGA10, SPATA31C2, PGK2, VAX2, HS6ST1, ERC2-IT1, RER1, CYLC1, MAGEB3, PRKCG, PAX8

Down-regulated or lower (300):
CEACAM3, RPL3, MTNR1B, TTC22, SIGLEC7, DGCR11, GMEB1, SH3GL1, FOXN3-AS2, PLS1, DCC, MAP6D1, NUP188, CEP41, CAPN10, PPP5C, CENPT, UBE3B, RPL41, TTC38, KIR2DL5A, SLC15A1, CHEK2, OR2J3, RPS14,
CD101, TAS2R16, MRPS7, PLAC4, LPGAT1, FSHR, PYHIN1, DCTD, ULBP1, RPS4X, NUDT21, LMAN1L, DHRS12, CFAP70, PXN, DKFZP434C153, RBMS2, UBE2C, KCNC4, ZNF783, HEATR1, RPS15A, PKD2L2, INSRR, MAP4K1,
CELSR3, ATG10, TFAP4, AURKB, TCEA2, CENPM, PRORP, SNRK, H2AX, DPF3, ACRV1, CRYBA1, GJB4, PSG11, ABCG4, EXOSC7, STX17, PSMD5, IL17A, B4GALNT1, CPNE3, MAGOH2P, HNRNPD, PTPN12, KIR3DX1,
SNX16, AVPR1B, PROS1, VPS54, SRCAP, ADAMTS8, OR6A2, RALA, KIR2DS1, SMARCD1, XCR1, NOL12, FBXO22, GABRA4, LOC100131825, RPLP0, SLC6A5, GSN-AS1, RIC3, OSBPL7, OR1D2, MCPH1, KIR2DL1, HNRNPC, KIR2DS2,
GPR50, IL22, NPHP1, RLBP1, KIR3DL3, TBC1D22A, ATF1, RGSL1, ADAMTSL4, CDC42EP4, CHRNB3, OR10H2, MASP1, ACKR2, PRKAG2, KIR2DS5, GLI2, PCNA, OPRM1, FOXP3, PMF1, PTPRJ, CDC20, TBX5, RPS3,
OR2B6, CABP5, GPLD1, LOC100130331, GLRA1, INO80D, PDCD2, TIMELESS, DIMT1, OR1F1, SGMS1, GJB3, MIA2, HECW1, NEUROD4, GJA9, ELP6, GJD2, FEV, B4GALT2, PSMB1, SUGP2, THAP11, EZH1, FAM76A,
MTMR8, SP3P, RHO, CPSF6, PPP1R8, CEACAM4, FASLG, CNGB3, PCBD1, HSD17B10, DNAJC8, IGH, ATF7, USH2A, CWF19L1, PCDHB1, ZSWIM1, ZFP64, TACR1, DFFB, SUMO4, ZNF35, NUP54, UBAP2L, HMGB1,
RANBP3, LOC730227, GEMIN2, OR52A1, TBX4, ANP32CP, CSE1L, RPL27, ALKBH4, MED31, MVB12B, NT5M, GPR12, TAS2R7, TBL1Y, MYL7, CDC14A, RPL32, RRP1, CLCF1, OR11A1, ZIC4, PRPSAP1, SNRPD3, TMEM109,
CRHR2, TRAIP, PPIL2, SREBF2, CFTR, OR5I1, CHRNE, MPP2, KIR3DL1, HOXA3, KIR2DS3, RUVBL1, CCNA2, NIPSNAP1, LOC79999, HMGXB4, TBC1D29P, NPFFR1, TRAFD1, IFT25, KCNC2, HTR4, SOX18, TRPV5, TSPY1,
FAM224A, RPS3A, SLC5A7, TRD, CD160, HSD17B4, ACSM1, LFNG, GFOD3P, GGA3, ACOX3, SUMO2, TROAP, POPDC2, BUB1, FBXO42, PIK3R4, DAB1, NOS1, TOP2A, KLF8, PDE7B, BRD1, BPY2, DGCR5,
KCNB2, RPS29, L2HGDH, SLC24A2, NUP85, PAX4, FOXD2, ARR3, XRCC6, KCTD2, RPL21, ANGEL2, GRM2, PROP1, IFNA6, TTC21B, MINK1, FANCA, RABL3, UMPS, SBF1, SMG6, PDE12, P2RY4, IFNA7,
RPL9, GPR4, MMP27, CAMK2G, LMO1, RPS10, SPAM1, MAPK8, CASP5, HTT, BIRC5, LRRC40, ARMC7, ACOT9, OR12D2, TRIO, RPS18, IL3, SNRNP40, CDK1, MRE11, FAU, POU6F1, KRT38, XPA
